PHF23
Homo sapiens, Harmonizome dataset CM4AI KOLF21J CRISPRi Gene Perturbation Atlas

PHD finger protein 23.  (NCBI Entrez Gene Database, 79142)

Set type: gene perturbation
Association: gene-gene perturbation associations by differential expression of gene A following perturbation of gene B
Measurement: gene expression by RNA-seq

Increased expression (220):
DTHD1, AKR7L, ZNF491, GPR52, SLC26A4, XAF1, IKBKE, SYCP2L, CD19, CELA3B, CDH5, PARP3, NOTO, CAPN11, LIPK, FPR2, FAM153A, RAET1E, OVGP1, NCBP2L, RNF17, ENPP6, DGAT2L6, GRXCR2, RGPD8,
F2, DPPA5, NPIPA7, B3GNT8, FAM216B, TAS2R19, MPL, KLLN, OR1L8, CYP4F12, RFPL3, TCHH, NOD2, TMEM191B, LRRC56, CSTL1, ADH1A, UBE2V1, C19orf67, SHCBP1L, REM2, ARL5C, LOC107986837, PNMA8B, TLE7,
H2BC1, BEND2, SPEM1, TBC1D3L, TNFSF8, ARMCX5-GPRASP2, SMTNL1, ATP5F1E, DNAI7, TMEM270, SLC33A2, SCPPPQ1, FAM90A11, FAM240A, CIMAP1B, LOC124906010, PVALEF, CFAP276, DNAAF6, C4orf50, MROH5, TBX3, DMBX1, LRIT3, MSX1,
LOC124900192, FAM43B, ERVFRD-1, NXPE1, CLDN9, FAM186B, SLC12A3, CNTFR, LTF, LTB, MOV10L1, GDF6, GPR83, LRRC73, GPR132, IL7R, OOSP1, DEFB1, EGR3, TPPP3, CDH17, GPR62, SLC6A20, OR3A3, IBSP,
ZMYND12, AGRP, FNDC8, DNAJC22, C17orf107, ALOX15B, FAM25C, ADIRF, PSORS1C1, POTEF, APOH, SUPT20HL1, COL9A2, THBD, SERPINA5, WNT7B, C20orf144, URAD, SIRPG, HUS1B, CLEC4D, AARD, HNRNPC, PLET1, SLC52A1,
AQP8, DQX1, POF1B, ZNF541, PXT1, NKX6-3, GOLGA8R, SLX1B, PCDHAC2, GOLGA8N, ASCL5, C1orf185, SHISA3, GLRA1, ASCL2, MEPE, CDCP2, TEX35, TMPRSS13, CCDC177, RAB27A, ORM2, GSTT2, IL18R1, EPHB3,
OR6J1, RNF224, C11orf42, ITGAM, LAMP3, CD8A, OTP, RABL2A, ARL6, BCAP29, CFAP70, ELFN1, TNS2, RBMS1, CHAF1B, TIPE3, STAB1, MYL6, RPS27A, CHIT1, TBCB, CLASP2, PARG, DHPS, NDST4,
CD24, ACTB, CCDC47, ZNF626, MMP10, NDUFAB1, PRDX6, PUS7L, SLC35C1, MAP7D2, ZNF721, KHDRBS3, PLEKHM3, FSCN1, CD320, FEN1, RPL36A, RAB11FIP3, SAYSD1, PPIA, IVNS1ABP, INPP4B, HAP1, ALDH1L2, LRCH1,
STARD4, POLR3G, SNRPF, COX15, RPL24, CNBP, GRM5, AMD1, PFN2, TMEM200C, ECT2L, SYCP1, ABHD3, PRMT7, DBNDD1, GAA, BEX3, PANK2, PEX1, SEC61A2

Decreased expression (104):
- PLAAT3 (phospholipase A and acyltransferase 3)
- CAMK2G (calcium/calmodulin dependent protein kinase II gamma)
- ZNF230 (zinc finger protein 230)
- PCYT2 (phosphate cytidylyltransferase 2, ethanolamine)
- GALNT2 (polypeptide N-acetylgalactosaminyltransferase 2)
- MMP21 (matrix metallopeptidase 21)
- AASDH (aminoadipate-semialdehyde dehydrogenase)
- KLHDC8B (kelch domain containing 8B)
- TCEAL1 (transcription elongation factor A like 1)
- SULT1C2 (sulfotransferase family 1C member 2)
- ELMOD1 (ELMO domain containing 1)
- GLB1L (galactosidase beta 1 like)
- THUMPD2 (THUMP domain 2 tRNA and snRNA guanosine methyltransferase)
- C11orf52 (chromosome 11 open reading frame 52)
- PALM2AKAP2 (PALM2 and AKAP2 fusion)
- KLHL14 (kelch like family member 14)
- ZNG1A (Zn regulated GTPase metalloprotein activator 1A)
- CUX1 (cut like homeobox 1)
- GPALPP1 (GPALPP motifs containing 1)
- RNF43 (ring finger protein 43)
- WDR11 (WD repeat domain 11)
- CHRNA9 (cholinergic receptor nicotinic alpha 9 subunit)
- BLOC1S3 (biogenesis of lysosomal organelles complex 1 subunit 3)
- CARD9 (caspase recruitment domain family member 9)
- FGF9 (fibroblast growth factor 9)
- FAM161B (FAM161 centrosomal protein B)
- ALG10B (ALG10 alpha-1,2-glucosyltransferase B)
- RBP4 (retinol binding protein 4)
- FXYD2 (FXYD domain containing ion transport regulator 2)
- ASB12 (ankyrin repeat and SOCS box containing 12)
- GAD1 (glutamate decarboxylase 1)
- WASF1 (WASP family member 1)
- KLHL35 (kelch like family member 35)
- HGF (hepatocyte growth factor)
- RHOXF2 (Rhox homeobox family member 2)
- HEPHL1 (hephaestin like 1)
- WNT3A (Wnt family member 3A)
- FPR3 (formyl peptide receptor 3)
- OR2A12 (olfactory receptor family 2 subfamily A member 12)
- SFTPB (surfactant protein B)
- RNF39 (ring finger protein 39)
- SMPD3 (sphingomyelin phosphodiesterase 3)
- SLCO2B1 (solute carrier organic anion transporter family member 2B1)
- ALAS2 (5'-aminolevulinate synthase 2)
- TMEM190 (transmembrane protein 190)
- LMNTD2 (lamin tail domain containing 2)
- OTOA (otoancorin)
- PAGE4 (PAGE family member 4)
- ANKRD65 (ankyrin repeat domain 65)
- TSPAN8 (tetraspanin 8)
- CFAP52 (cilia and flagella associated protein 52)
- SLC38A3 (solute carrier family 38 member 3)
- CLNK (cytokine dependent hematopoietic cell linker)
- TSPAN16 (tetraspanin 16)
- RSPH14 (radial spoke head 14 homolog)
- MCAM (melanoma cell adhesion molecule)
- C7orf57 (chromosome 7 open reading frame 57)
- TRPM3 (transient receptor potential cation channel subfamily M member 3)
- PSORS1C2 (psoriasis susceptibility 1 candidate 2)
- RASGRF2 (Ras protein specific guanine nucleotide releasing factor 2)
- MZT1 (mitotic spindle organizing protein 1)
- SYNPO2L (synaptopodin 2 like)
- SERF1B (small EDRK-rich factor 1B)
- PARD3B (par-3 family cell polarity regulator beta)
- SMPDL3A (sphingomyelin phosphodiesterase acid like 3A)
- PPID (peptidylprolyl isomerase D)
- ZNF740 (zinc finger protein 740)
- FSD1L (fibronectin type III and SPRY domain containing 1 like)
- PRPF40A (pre-mRNA processing factor 40A)
- CLIP1 (CAP-Gly domain containing linker protein 1)
- CSRNP1 (cysteine and serine rich nuclear protein 1)
- NHLH2 (nescient helix-loop-helix 2)
- VPS9D1 (VPS9 domain containing 1)
- GRHL1 (grainyhead like transcription factor 1)
- ZNF8 (zinc finger protein 8)
- SHISA9 (shisa family member 9)
- FAM110D (family with sequence similarity 110 member D)
- ANK2 (ankyrin 2)
- HEY1 (hes related family bHLH transcription factor with YRPW motif 1)
- TRAK2 (trafficking kinesin protein 2)
- ARHGAP27 (Rho GTPase activating protein 27)
- JHY (junctional cadherin complex regulator)
- PCSK7 (proprotein convertase subtilisin/kexin type 7)
- HUNK (hormonally up-regulated Neu-associated kinase)
- MSL2 (MSL complex subunit 2)
- BMAL2 (basic helix-loop-helix ARNT like 2)
- IRAK3 (interleukin 1 receptor associated kinase 3)
- CLDN3 (claudin 3)
- MORN2 (MORN repeat containing 2)
- SPNS1 (SPNS lysolipid transporter 1, lysophospholipid)
- FXN (frataxin)
- S1PR5 (sphingosine-1-phosphate receptor 5)
- PARD3 (par-3 family cell polarity regulator)
- NLGN1 (neuroligin 1)
- ESRRA (estrogen related receptor alpha)
- PYROXD1 (pyridine nucleotide-disulphide oxidoreductase domain 1)
- CBL (Cbl proto-oncogene)
- ZNF391 (zinc finger protein 391)
- ZNF292 (zinc finger protein 292)
- DEDD (death effector domain containing)
- SIGMAR1 (sigma receptor chaperone 1)
- OTUD7A (OTU deubiquitinase 7A)
- LYRM2 (LYR motif containing 2)
- RAB39B (RAB39B, member RAS oncogene family)
